Set: CPC018 A375 6H-arp 101-10.0
Species: Homo sapiens
Database: Enrichr library LINCS L1000 Chem Pert
Set type: genes differentially expressed after treatment with a drug or compound
Resource: https://clue.io/

Up-regulated or higher (47):
AASS, ABCA4, ADH5, AKT1, APC, APC2, ARHGAP22, ASB4, ASGR2, BIRC2, C19orf53, CBLL1, CCDC144A, CD300A, CDC40, CDKN2D, CEP76, CETN1, COLGALT2, CPD, DCAF11, DCK, DGCR6L, EDDM3B, EHD2,
EIF3M, ERAL1, FAM135A, FLJ42627, FOLR1, GHR, GRN, GTF2H3, NKAPD1, NPRL3, PAX4, PLCE1, PLS1, PTK2B, RAP1GAP, RFX5, RNASET2, SLC2A6, STIMATE, TANK, TCP11L1, TLCD3A

Down-regulated or lower (18):
AMDHD2, APPBP2, ARHGEF40, ASB1, ATP5MJ, BIRC5, C2CD2, CD86, CLN3, DAXX, GFI1B, HROB, IPO7, LAMB4, OXCT1, SLC26A1, TMT1A, TNFRSF4
